Organism: Homo sapiens
Source: Enrichr library LINCS L1000 Chem Pert
Set type: genes differentially expressed after treatment with a drug or compound
Resource: https://clue.io/

Up-regulated or higher (39):
- ECH1 (enoyl-CoA hydratase 1)
- ADCY2 (adenylate cyclase 2)
- APC2 (APC regulator of Wnt signaling pathway 2)
- PLEKHH3 (pleckstrin homology, MyTH4 and FERM domain containing H3)
- GRN (granulin precursor)
- RFX5 (regulatory factor X5)
- FMO2 (flavin containing dimethylaniline monoxygenase 2)
- C19orf53 (chromosome 19 open reading frame 53)
- ABCA4 (ATP binding cassette subfamily A member 4)
- CLDN18 (claudin 18)
- CDC42EP1 (CDC42 effector protein 1)
- BIRC2 (baculoviral IAP repeat containing 2)
- DOCK6 (dedicator of cytokinesis 6)
- DPT (dermatopontin)
- FLJ42627 (uncharacterized LOC645644)
- CREBBP (CREB binding lysine acetyltransferase)
- CREBZF (CREB/ATF bZIP transcription factor)
- ERAL1 (Era like 12S mitochondrial rRNA chaperone 1)
- HCG4B (HLA complex group 4B)
- GTF2H3 (general transcription factor IIH subunit 3)
- GADD45B (growth arrest and DNA damage inducible beta)
- FAIM (Fas apoptotic inhibitory molecule)
- DCK (deoxycytidine kinase)
- FOXF1 (forkhead box F1)
- NKAPD1 (NKAP domain containing 1)
- ATF4 (activating transcription factor 4)
- COLGALT2 (collagen beta(1-O)galactosyltransferase 2)
- ZC3H7B (zinc finger CCCH-type containing 7B)
- TLCD3A (TLC domain containing 3A)
- SIRT3 (sirtuin 3)
- JPT2 (Jupiter microtubule associated homolog 2)
- ADH5 (alcohol dehydrogenase 5 (class III), chi polypeptide)
- GNA11 (G protein subunit alpha 11)
- RHOV (ras homolog family member V)
- TCP11L1 (t-complex 11 like 1)
- EPS8L2 (EPS8 signaling adaptor L2)
- NTRK2 (neurotrophic receptor tyrosine kinase 2)
- BRAP (BRCA1 associated protein)
- ATG9A (autophagy related 9A)

Down-regulated or lower (31):
AHCYL2 CACNA1I DSG2 CEP68 ATP5MJ FZR1 NPRL3 CAPN10 SULT1E1 AGRN TAPBPL TRAM2 MIA2 RAD9A ALDH3A1 ST8SIA3 TM9SF1 RASGRF1 ARHGAP12 CPOX CAPG IER3IP1 BATF ENDOU CPNE6
PPFIBP2 CHD8 CPSF4 FN1 FUBP1 ULK2

Gene list: CPC006 RMUGS 6H-pac 1-10.0
